sulfacetamide-1695
Homo sapiens, Harmonizome dataset CMAP Signatures of Differentially Expressed Genes for Small Molecules

Set type: small molecule perturbation
Association: gene-small molecule associations by differential expression of gene following small molecule perturbation
Measurement: gene expression by microarray

Increased expression (99):
- EMID1 (EMI domain containing 1)
- EPOR (erythropoietin receptor)
- GPX2 (glutathione peroxidase 2)
- PPIL2 (peptidylprolyl isomerase like 2)
- CAVIN1 (caveolae associated protein 1)
- KLHL35 (kelch like family member 35)
- PRRG2 (proline rich and Gla domain 2)
- NMNAT2 (nicotinamide nucleotide adenylyltransferase 2)
- MYL4 (myosin light chain 4)
- KDM8 (lysine demethylase 8 (putative))
- CCN1 (cellular communication network factor 1)
- TBKBP1 (TBK1 binding protein 1)
- TP53I11 (tumor protein p53 inducible protein 11)
- TDRD3 (tudor domain containing 3)
- NR2E3 (nuclear receptor subfamily 2 group E member 3)
- EIF4G2 (eukaryotic translation initiation factor 4 gamma 2)
- ABCB9 (ATP binding cassette subfamily B member 9)
- ERN2 (endoplasmic reticulum to nucleus signaling 2)
- BRD4 (bromodomain containing 4)
- PLXNB3 (plexin B3)
- HCN4 (hyperpolarization activated cyclic nucleotide gated potassium channel 4)
- PCDHB13 (protocadherin beta 13)
- TRPC1 (transient receptor potential cation channel subfamily C member 1)
- IL6ST (interleukin 6 cytokine family signal transducer)
- C1QTNF3 (C1q and TNF related 3)
- SPG21 (SPG21 abhydrolase domain containing, maspardin)
- TCF7L2 (transcription factor 7 like 2)
- PMP22 (peripheral myelin protein 22)
- UBQLN4 (ubiquilin 4)
- ADGRL1 (adhesion G protein-coupled receptor L1)
- ING1 (inhibitor of growth family member 1)
- FADS3 (fatty acid desaturase 3)
- ZC3H7B (zinc finger CCCH-type containing 7B)
- TUBGCP5 (tubulin gamma complex component 5)
- ZBTB43 (zinc finger and BTB domain containing 43)
- GOSR2 (golgi SNAP receptor complex member 2)
- TAOK2 (TAO kinase 2)
- TTC38 (tetratricopeptide repeat domain 38)
- PODXL2 (podocalyxin like 2)
- EIF2AK1 (eukaryotic translation initiation factor 2 alpha kinase 1)
- DTX2 (deltex E3 ubiquitin ligase 2)
- GPR35 (G protein-coupled receptor 35)
- EXOC7 (exocyst complex component 7)
- PSD3 (pleckstrin and Sec7 domain containing 3)
- RNF208 (ring finger protein 208)
- PRUNE2 (prune homolog 2 with BCH domain)
- MTA1 (metastasis associated 1)
- DYRK3 (dual specificity tyrosine phosphorylation regulated kinase 3)
- HROB (homologous recombination factor with OB-fold)
- CDH8 (cadherin 8)
- PPP2R3A (protein phosphatase 2 regulatory subunit B''alpha)
- TUBA3C (tubulin alpha 3c)
- HLA-G (major histocompatibility complex, class I, G)
- GLRX3 (glutaredoxin 3)
- LAMB2 (laminin subunit beta 2)
- ARTN (artemin)
- CEP290 (centrosomal protein 290)
- MAP4 (microtubule associated protein 4)
- SAYSD1 (SAYSVFN motif domain containing 1)
- SLC25A28 (solute carrier family 25 member 28)
- ITGB1 (integrin subunit beta 1)
- CLCF1 (cardiotrophin like cytokine factor 1)
- TAPBP (TAP binding protein)
- NFKBIB (NFKB inhibitor beta)
- KMT2A (lysine methyltransferase 2A)
- ITIH2 (inter-alpha-trypsin inhibitor heavy chain 2)
- AGFG2 (ArfGAP with FG repeats 2)
- MCF2L (MCF.2 cell line derived transforming sequence like)
- IL11 (interleukin 11)
- A4GNT (alpha-1,4-N-acetylglucosaminyltransferase)
- CDC25A (cell division cycle 25A)
- GREB1 (growth regulating estrogen receptor binding 1)
- NFX1 (nuclear transcription factor, X-box binding 1)
- ZER1 (zyg-11 related cell cycle regulator)
- PEX16 (peroxisomal biogenesis factor 16)
- SPAG4 (sperm associated antigen 4)
- LRRC23 (leucine rich repeat containing 23)
- EIF2S2 (eukaryotic translation initiation factor 2 subunit beta)
- ZCCHC24 (zinc finger CCHC-type containing 24)
- TMEM63A (transmembrane protein 63A)
- ZNF532 (zinc finger protein 532)
- PI4K2A (phosphatidylinositol 4-kinase type 2 alpha)
- POMT2 (protein O-mannosyltransferase 2)
- CA5BP1 (carbonic anhydrase 5B pseudogene 1)
- NKX3-2 (NK3 homeobox 2)
- THEMIS2 (thymocyte selection associated family member 2)
- ITGA10 (integrin subunit alpha 10)
- UTRN (utrophin)
- DGAT1 (diacylglycerol O-acyltransferase 1)
- SLN (sarcolipin)
- PDE4DIP (phosphodiesterase 4D interacting protein)
- ZDHHC11 (zDHHC palmitoyltransferase 11)
- ZNF324 (zinc finger protein 324)
- WDFY3 (WD repeat and FYVE domain containing 3)
- GRK2 (G protein-coupled receptor kinase 2)
- CFAP410 (cilia and flagella associated protein 410)
- LEPROT (leptin receptor overlapping transcript)
- CHST10 (carbohydrate sulfotransferase 10)
- TDRKH (tudor and KH domain containing)

Decreased expression (98):
- DYNC2I1 (dynein 2 intermediate chain 1)
- ZNF211 (zinc finger protein 211)
- LRRC20 (leucine rich repeat containing 20)
- PRKD3 (protein kinase D3)
- S100A4 (S100 calcium binding protein A4)
- ACTR3B (actin related protein 3B)
- BCORL1 (BCL6 corepressor like 1)
- LRIG1 (leucine rich repeats and immunoglobulin like domains 1)
- MUL1 (mitochondrial E3 ubiquitin protein ligase 1)
- ELOVL4 (ELOVL fatty acid elongase 4)
- SMG1 (SMG1 nonsense mediated mRNA decay associated PI3K related kinase)
- SOX12 (SRY-box transcription factor 12)
- WDR91 (WD repeat domain 91)
- CCDC88C (coiled-coil and HOOK domain protein 88C)
- ZNF623 (zinc finger protein 623)
- ADGRE5 (adhesion G protein-coupled receptor E5)
- DOCK1 (dedicator of cytokinesis 1)
- MPP3 (MAGUK p55 scaffold protein 3)
- UFSP2 (UFM1 specific peptidase 2)
- L2HGDH (L-2-hydroxyglutarate dehydrogenase)
- SIRT6 (sirtuin 6)
- LOC642236
- BCOR (BCL6 corepressor)
- GRB7 (growth factor receptor bound protein 7)
- MAD1L1 (mitotic arrest deficient 1 like 1)
- DGCR11 (DiGeorge syndrome critical region gene 11)
- OSMR (oncostatin M receptor)
- SLC25A23 (solute carrier family 25 member 23)
- SHARPIN (SHANK associated RH domain interactor)
- GBP2 (guanylate binding protein 2)
- SLC35F6 (solute carrier family 35 member F6)
- ATP8B2 (ATPase phospholipid transporting 8B2)
- SCYL2 (SCY1 like pseudokinase 2)
- ALG12 (ALG12 alpha-1,6-mannosyltransferase)
- OTUD3 (OTU deubiquitinase 3)
- LZTS3 (leucine zipper tumor suppressor family member 3)
- IFT46 (intraflagellar transport 46)
- PRMT7 (protein arginine methyltransferase 7)
- TTF2 (transcription termination factor 2)
- DACH1 (dachshund family transcription factor 1)
- DHRS3 (dehydrogenase/reductase 3)
- FGD6 (FYVE, RhoGEF and PH domain containing 6)
- FEM1C (fem-1 homolog C)
- H2AC11 (H2A clustered histone 11)
- GDPD3 (glycerophosphodiester phosphodiesterase domain containing 3)
- CFAP44 (cilia and flagella associated protein 44)
- RNF31 (ring finger protein 31)
- WDR4 (WDR4 tRNA N7-guanosine methyltransferase non-catalytic subunit)
- USP6 (ubiquitin specific peptidase 6)
- TRAF2 (TNF receptor associated factor 2)
- SPINK4 (serine peptidase inhibitor Kazal type 4)
- ATP8B1 (ATPase phospholipid transporting 8B1)
- FANCE (FA complementation group E)
- LNPEP (leucyl and cystinyl aminopeptidase)
- GNPDA1 (glucosamine-6-phosphate deaminase 1)
- MON1B (MON1 vesicular trafficking associated B)
- CBX4 (chromobox 4)
- ASPHD1 (aspartate beta-hydroxylase domain containing 1)
- RFNG (RFNG O-fucosylpeptide 3-beta-N-acetylglucosaminyltransferase)
- SPIDR (scaffold protein involved in DNA repair)
- KLHL21 (kelch like family member 21)
- ZNF574 (zinc finger protein 574)
- SMPD2 (sphingomyelin phosphodiesterase 2)
- FLRT3 (fibronectin leucine rich transmembrane protein 3)
- TRIM25 (tripartite motif containing 25)
- KRT13 (keratin 13)
- RNF170 (ring finger protein 170)
- TNS2 (tensin 2)
- XPNPEP3 (X-prolyl aminopeptidase 3)
- GCHFR (GTP cyclohydrolase I feedback regulator)
- NUS1P3 (NUS1 pseudogene 3)
- RIGI (RNA sensor RIG-I)
- TBX19 (T-box transcription factor 19)
- PDP1 (pyruvate dehydrogenase phosphatase catalytic subunit 1)
- STARD13 (StAR related lipid transfer domain containing 13)
- ZC3H12A (zinc finger CCCH-type containing 12A)
- ORAI3 (ORAI calcium release-activated calcium modulator 3)
- VPS33A (VPS33A core subunit of CORVET and HOPS complexes)
- ZNF654 (zinc finger protein 654)
- GFPT2 (glutamine--fructose-6-phosphate transaminase 2)
- MAP3K20 (mitogen-activated protein kinase kinase kinase 20)
- ARMCX1 (armadillo repeat containing X-linked 1)
- ITGA2 (integrin subunit alpha 2)
- BAHD1 (bromo adjacent homology domain containing 1)
- FGGY (FGGY carbohydrate kinase domain containing)
- SLC22A5 (solute carrier family 22 member 5)
- LOC730101 (uncharacterized LOC730101)
- DEAF1 (DEAF1 transcription factor)
- PDLIM2 (PDZ and LIM domain 2)
- RALGPS2 (Ral GEF with PH domain and SH3 binding motif 2)
- CRBN (cereblon)
- MT1H (metallothionein 1H)
- PPM1E (protein phosphatase, Mg2+/Mn2+ dependent 1E)
- VGF (VGF nerve growth factor inducible)
- MAP1S (microtubule associated protein 1S)
- NDE1 (nudE neurodevelopment protein 1)
- CADPS2 (calcium dependent secretion activator 2)
- RPS6KA4 (ribosomal protein S6 kinase A4)
